Silenced gene: EHD1
Species: Homo sapiens
Database: CM4AI KOLF21J CRISPRi Gene Perturbation Atlas, Harmonizome

Up-regulated genes (198):
AADACL3, ABCA9, ABHD16B, ACER1, ACKR5, ADAMTSL2, AGBL5, AGRN, AKR1B15, ALDH3A1, ALLC, APOF, ASXL3, ASZ1, ATP13A4, BMPR1A, BTNL9, C1QL2, CARTPT, CBFA2T3, CBLN3, CCDC42, CCL27, CCNB1, CD151,
CD1D, CD300LF, CDH26, CELA3B, CFAP107, CGB7, CHM, CHRND, CIMIP7, CLCA4, CLEC14A, CNTNAP4, COBL, COIL, COXFA4L3, CPB1, CPN2, CPNE6, CREBRF, CTRL, CX3CL1, CXCR6, CXorf58, CXXC5, CYP3A4,
CYP4F12, CYP4F8, DLX1, DMTN, EGR4, ELAVL4, EMCN, EOMES, EYA3, FGF10, FOLH1, FOLR3, FOXG1, GDF9, GFI1B, GIMAP2, GOLGA8T, GPR101, GPR83, GPT, GRIN2D, GRINA, GRM8, GRXCR2, HAPLN2,
HBQ1, HLA-DQB2, HMX3, HRG, HRH4, HSF4, HTR3C, IFIT2, IGSF22, IL12RB1, IL17REL, IL18BP, IL9R, KCNA1, KCND3, KCNT1, KCNV1, LOC102724877, LOC124900192, LOC124905976, LTBP2, LY86, MAP3K19, MEP1B, MIGA2,
MRC1, MYL10, MYMK, MYO7A, NCKAP1L, NDUFB7, NOBOX, NOTCH2NLB, NPR3, NR5A1, NRAP, NRGN, NRN1, NSMAF, NSUN6, NTRK1, OR13A1, OR3A3, OR9Q1, PAG1, PAX7, PCDHB6, PDILT, PITX1, PIWIL3,
POLR3B, PRAP1, PTPRH, PTPRJ, RASAL3, RBP4, RDH14, RGN, RGPD4, RHEX, RING1, RNF2, RSPH10B, S100A5, SCGB1D4, SECTM1, SERPINB3, SFTA2, SH2D7, SIGLECL1, SLC10A6, SLC22A16, SLC30A4, SLC35G6, SLC36A2,
SLC6A2, SMCO1, SOST, SPATS2L, SPMIP9, SQOR, SRMS, SSRP1, SSTR3, ST18, STARD6, STAT2, STAT3, TBC1D10C, TCHHL1, TCIM, TERB1, TEX52, TFPI, TG, THBS3, THRSP, TMEM178B, TMEM204, TMEM270,
TNFAIP3, TNFRSF11A, TNK2, TNNT1, TPH1, TRABD2B, TRIM10, TRIM15, TRPV6, VNN2, VSX2, WFDC11, WFDC6, WNT5A, WNT7A, WNT7B, ZC2HC1A, ZG16, ZNF503, ZNF575, ZNF671, ZNF837, ZPLD1
